CPC006 WSUDLCL2 6H-4-demethoxydaunorubicin hydrochloride (65)-0.08
Homo sapiens, Enrichr library LINCS L1000 Chem Pert

Set type: genes differentially expressed after treatment with a drug or compound
Resource: https://clue.io/

Up-regulated or higher (67):
- AAK1 (AP2 associated kinase 1)
- ABCA5 (ATP binding cassette subfamily A member 5)
- ACSL1 (acyl-CoA synthetase long chain family member 1)
- AGL (amylo-alpha-1,6-glucosidase and 4-alpha-glucanotransferase)
- AIF1 (allograft inflammatory factor 1)
- AK2 (adenylate kinase 2)
- ALDH7A1 (aldehyde dehydrogenase 7 family member A1)
- AMD1 (adenosylmethionine decarboxylase 1)
- ANKRA2 (ankyrin repeat family A member 2)
- ANO10 (anoctamin 10)
- ANXA11 (annexin A11)
- APOC1 (apolipoprotein C1)
- ARID1A (AT-rich interaction domain 1A)
- ARID5B (AT-rich interaction domain 5B)
- ATP6V0B (ATPase H+ transporting V0 subunit b)
- ATP6V1A (ATPase H+ transporting V1 subunit A)
- BAP1 (BRCA1 associated deubiquitinase 1)
- BPESC1 (blepharophimosis, epicanthus inversus and ptosis candidate 1)
- C11orf71 (chromosome 11 open reading frame 71)
- CCDC59 (coiled-coil domain containing 59)
- CDC45 (cell division cycle 45)
- CDK5R1 (cyclin dependent kinase 5 regulatory subunit 1)
- CERS4 (ceramide synthase 4)
- CNOT4 (CCR4-NOT transcription complex subunit 4)
- COLGALT2 (collagen beta(1-O)galactosyltransferase 2)
- CRYZ (crystallin zeta)
- CTSE (cathepsin E)
- CUL4B (cullin 4B)
- CYLD (CYLD lysine 63 deubiquitinase)
- CYP2A7 (cytochrome P450 family 2 subfamily A member 7)
- CYP4A11 (cytochrome P450 family 4 subfamily A member 11)
- DHRS12 (dehydrogenase/reductase 12)
- DHRS7 (dehydrogenase/reductase 7)
- DNTTIP2 (deoxynucleotidyltransferase terminal interacting protein 2)
- EFCAB11 (EF-hand calcium binding domain 11)
- EHBP1 (EH domain binding protein 1)
- EIF1AX (eukaryotic translation initiation factor 1A X-linked)
- EPAS1 (endothelial PAS domain protein 1)
- EPB41L1 (erythrocyte membrane protein band 4.1 like 1)
- EPB41L2 (erythrocyte membrane protein band 4.1 like 2)
- EPHA3 (EPH receptor A3)
- ETHE1 (ETHE1 persulfide dioxygenase)
- FBXW10B (F-box and WD repeat domain containing 10B)
- FSTL3 (follistatin like 3)
- GABRG2 (gamma-aminobutyric acid type A receptor subunit gamma2)
- GOSR2 (golgi SNAP receptor complex member 2)
- HFE (homeostatic iron regulator)
- HNRNPL (heterogeneous nuclear ribonucleoprotein L)
- ITIH4 (inter-alpha-trypsin inhibitor heavy chain 4)
- ITM2B (integral membrane protein 2B)
- KCND3 (potassium voltage-gated channel subfamily D member 3)
- KIF18B (kinesin family member 18B)
- LRPAP1 (LDL receptor related protein associated protein 1)
- LSM14A (LSM14A mRNA processing body assembly factor)
- MAPKBP1 (mitogen-activated protein kinase binding protein 1)
- NOTCH1 (notch receptor 1)
- PPP4C (protein phosphatase 4 catalytic subunit)
- PRCP (prolylcarboxypeptidase)
- RNPS1 (RNA binding protein with serine rich domain 1)
- SACK1E (scaffolding CK1 anchoring protein E)
- STX1A (syntaxin 1A)
- TASOR (transcription activation suppressor)
- USP7 (ubiquitin specific peptidase 7)
- WASHC3 (WASH complex subunit 3)
- WNT7A (Wnt family member 7A)
- WSB2 (WD repeat and SOCS box containing 2)
- ZNF586 (zinc finger protein 586)

Down-regulated or lower (68):
PIH1D1, CHPT1, EIF2B3, BFAR, CACYBP, DYRK3, DAXX, CNOT6, AKT3, CRIPT, NET1, CENPS, ACAA2, ARHGAP19, PPP1R13L, IGFBP6, MTCL1, RETREG2, ANK2, CSTF1, ADAM17, PPP1R12B, CACNB1, CBFA2T2, BAD,
FAM149B1, CLCNKB, OXCT1, NOLC1, SMNDC1, HCG4B, BBX, ASF1A, AKIRIN2-AS1, TMPRSS3, TFDP1, PTPRJ, NRF1, DPF2, PPIB, BMP3, ARHGAP32, EIF1, CLN3, NPHS1, LDB3, TIPARP, ADD3, PTPN21, HFE,
BCL2L10, SNHG20, TBC1D1, GYG2, NUP188, EAF2, PPP1R14B, CHIC2, ADGRB3, MFSD1, DEFB1, BCKDHB, ZNF10, ATP2A3, GABRP, ICOS, ADGRE5, AAGAB
